# Diethyltoluamide

Organism: Homo sapiens
Source: Enrichr library LINCS L1000 Chem Pert Consensus Sigs
Set type: genes differentially expressed after treatment with a drug or compound
Resource: https://maayanlab.cloud/sigcom-lincs/#/Download

Up-regulated or higher (249):
PLCL1, GPR171, PLPPR1, DMBT1, RBM3, PLP2, FGFR4, TAP1, WDR45B, MEIS2, JPT1, EPCAM, P4HTM, FGFR1, SLC1A1, IDO1, SOCS1, PCK1, CCNB2, MAD2L1, SLC25A4, DNAJA3, LAMP3, PAQR4, ASS1,
CLDN3, SERPINA6, TFR2, PTX3, ZFP36L2, SERPINA5, CDH16, EIF3M, ARNT2, FSCN1, RRAS2, PLG, NPHS2, WT1, TEX10, PLCL2, MOB3B, FOLR2, GIMAP6, TCF21, TRPS1, PPL, IKZF1, XPNPEP2, DEPTOR,
SERPINE2, GABRP, PLCB3, ITGBL1, POLE3, LSM5, SLC2A4RG, ARPP19, TGFBR3, TMEM14B, NMU, ACAA1, TUBB6, F13A1, NTRK2, F5, MKNK1, P4HB, GOLT1B, ZBTB16, GBE1, NAP1L3, ROBO1, RAF1, MNS1,
FBXO21, PFN2, MDFIC, PFKL, FHL1, RNF144A, MCM2, CXCL10, PRPF4, TFPI, MAOB, CES2, DENND1A, CAMK2N1, KLK1, CXCL9, EXT1, TFPI2, FGFBP1, DDX21, PLEKHJ1, DLD, KRT8, MPZL1, CSF2RB,
S100A9, ECI2, ARHGAP29, PEG3, ZNF512B, CEP57, SFRP1, CFTR, SGCE, PDGFRA, FXYD2, PDZK1, UMOD, AREG, ALDOB, ADH5, NT5E, LAP3, G3BP1, S100A8, S100A2, PPBP, CTSV, CD209, GMNN,
KRT17, AIM2, OPHN1, IMPDH2, RASA4, SLAMF7, ZDHHC14, COL6A1, ENPP2, CPA3, MYBL1, PTPRK, PID1, TNC, INSM1, CCR2, STUB1, CDC20, MAPKAPK3, HSD11B2, KLK5, IL2RB, TFRC, FABP1, G0S2,
DAXX, CA2, SCML1, IL15RA, MLXIP, ADAMTS1, FERMT1, DKK1, CDC42EP3, IDH2, PTGIS, PCLAF, GRB7, TFAP2A, NAA40, NDNF, CHGB, DST, NUP210, CCL4, CCL13, VDAC1, CTDSPL, CLIC5, CPS1,
TSPYL1, SERPINB7, RTN1, P2RX5, DEFA4, CCR7, THAP11, CISH, MT1E, C7, CASP10, CCL19, SETBP1, KCTD12, CTSC, NFASC, IPO13, ZFPM2, SSX1, SRPK1, REG3A, IFRD2, PEG10, PIEZO1, CCN2,
SIGLEC15, LDOC1, FOXK2, HLA-DOB, TATDN2, KRT14, THBS1, SDC1, SNAI2, SVEP1, DEFB1, CD48, S100A12, CST6, ITK, TSPAN7, MSH2, SERPINA1, IL17RB, FZD6, LRRN3, SLC16A1, LY75, GJA1, APOD,
NFIB, SLN, HBD, APLP2, TXN, COL4A5, EIF3F, CPB1, MS4A1, NRIP1, IL13RA2, CXCL11, HBB, TRIM14, SLC7A1, CCL8, NUP85, APOA1, ADAT1, EBI3, TSPAN8, RGS2, SLC4A1, TM4SF4

Down-regulated or lower (247):
ABCA1, ABCB1, ACYP1, ADA, ADD3, ADGRG2, AGAP1, AGR2, AHNAK2, AKAP7, ALDH3A2, ALPL, ANGPTL4, ANXA6, APOC1, ARHGDIB, ARPC1B, ATF3, ATP6V1D, AZGP1, BAG3, BCL3, BMP7, BRD2, BST2,
C9, CALCA, CAPG, CAPNS1, CASP7, CAVIN3, CBR3, CCDC28A, CCK, CD320, CD36, CD58, CDH2, CEACAM6, CEBPB, CES1, CHMP2A, CHMP4A, CHN1, CHST11, CLIC4, CNOT4, CNPY3, COL10A1, COL11A1,
COL5A2, COL5A3, COPS7A, CRABP2, CSNK1A1, CSRP2, CST1, CTSB, CTSL, CX3CR1, CXCL14, CYP39A1, DACH1, DDIT4, DHRS3, DIAPH2, DIO2, DLC1, ECM1, EFNA1, EFNB2, EGLN3, EIF4G3, EIF5, ENPEP,
ENPP1, EPB41L1, EPHX1, ESR1, EYA2, EZR, FADS2, FAIM2, FAM50A, FAP, FBXL12, FKBP10, FLOT1, FMO2, FN1, FNBP1L, FOSL2, FTH1, FUCA1, G6PD, GABARAPL1, GAL, GALNT6, GAS7, GDF15,
GGPS1, GLUL, GPM6B, GPR161, GSTA4, HBS1L, HEBP2, HILPDA, HIRA, HLA-DMA, HMGB3, HMOX1, ID1, IGFBP4, IGSF3, IKBKE, INHBB, IQGAP2, ISL1, JMJD1C, JUNB, KDELR3, KDM3A, KEAP1, KIAA0753,
KIF1A, KMT5B, LEF1, LPL, LUM, LY6E, LZTS1, MAGED2, MAP7, MARCKSL1, MATN2, MBNL2, MBP, MEST, MLLT11, MLPH, MMP11, MOSPD1, MYL9, NCOA1, NDEL1, NDRG4, NEBL, NEFH, NEK7,
NEU1, NOL12, NPTX2, NQO1, NR1H3, NUPR1, OLFML2A, OMD, PBXIP1, PCSK2, PDE8B, PDGFRL, PDZD2, PEX11A, PHACTR2, PHLDA3, PLAUR, PLK2, PLP1, PLPP3, PLSCR4, PNMA2, POLR2I, POSTN, PPP1R15A,
PPP2R5E, PROM1, PSCA, PSMD4, PTER, PTPN13, PTPRE, PXDN, QPCT, RABEP2, RAD51C, RCBTB2, RETREG1, RGCC, RHOB, RIPK4, RNF6, RPS4Y1, RSRC1, RUFY3, S100A11, S100B, S100P, SCD, SDCBP,
SELE, SELENBP1, SELENOP, SIRT1, SLC26A2, SLC2A10, SLC2A3, SLC46A3, SMYD3, SORBS1, SORBS2, SORBS3, SPP1, SQSTM1, SRPX2, ST6GALNAC2, STAG2, STAT6, STEAP1, STK26, STXBP2, SYT1, SYT17, TAB2, TAC1,
TAGLN, TBC1D8B, TBL1X, TFF1, TGIF1, TIMP3, TMEM176B, TNFAIP6, TNFRSF10B, TOR1AIP1, TPD52L1, TPST2, TRAF5, TSPAN13, TUBB2A, UCP2, UPF3B, UQCR10, WASL, XBP1, YPEL5, ZFP36L1
